Organism: Homo sapiens
Source: Harmonizome dataset Carcinogenome Chemical Perturbation Carcinogenicity Signatures
Set type: small molecule perturbation
Association: gene-small molecule perturbation associations by differential expression of gene following small molecule perturbation
Measurement: gene expression by L1000 assay

Increased expression (28):
- CBR3 (carbonyl reductase 3)
- CHN1 (chimerin 1)
- STIMATE (STIM activating enhancer)
- STK10 (serine/threonine kinase 10)
- INPP4B (inositol polyphosphate-4-phosphatase type II B)
- NR3C1 (nuclear receptor subfamily 3 group C member 1)
- TIAM1 (TIAM Rac1 associated GEF 1)
- ST3GAL5 (ST3 beta-galactoside alpha-2,3-sialyltransferase 5)
- ABHD4 (abhydrolase domain containing 4, N-acyl phospholipase B)
- PPARG (peroxisome proliferator activated receptor gamma)
- CXCL2 (C-X-C motif chemokine ligand 2)
- MELK (maternal embryonic leucine zipper kinase)
- PEX11A (peroxisomal biogenesis factor 11 alpha)
- GPER1 (G protein-coupled estrogen receptor 1)
- SFTPB (surfactant protein B)
- MOK (MOK protein kinase)
- CIAO3 (cytosolic iron-sulfur assembly component 3)
- ABCC5 (ATP binding cassette subfamily C member 5)
- GPATCH8 (G-patch domain containing 8)
- SRC (SRC proto-oncogene, non-receptor tyrosine kinase)
- TEX10 (testis expressed 10)
- ZNF589 (zinc finger protein 589)
- SMARCD2 (SWI/SNF related BAF chromatin remodeling complex subunit D2)
- CSK (C-terminal Src kinase)
- DNAJB2 (DnaJ heat shock protein family (Hsp40) member B2)
- RFNG (RFNG O-fucosylpeptide 3-beta-N-acetylglucosaminyltransferase)
- EVL (Enah/Vasp-like)
- FOXF1 (forkhead box F1)

Decreased expression (26):
GTPBP8, DNM1L, WASHC4, CNDP2, TARBP1, CCNB2, ADI1, ITFG1, UBE3C, HERPUD1, CDC20, RPS4Y1, IFRD2, IARS2, ZMIZ1, DDIT4, EGF, RGS2, EFNA1, MYL9, ICAM4, LDHD, MRPL42, USP1, MAPK13,
PCNA

Gene list: CRCGN012_HEPG2_24H:P13
erythrosine 40.0 um perturbation at 24 h in HEPG2 (Carcinogenome)
